Set: Fumaric acid_HT-29
Species: Homo sapiens
Database: Harmonizome dataset Tahoe Therapeutics Tahoe 100M Perturbation Atlas
Description: Fumaric acid perturbation in HT-29 cell line (Tahoe Therapeutics)
Set type: drug perturbation
Association: gene-drug perturbation associations by differential expression of gene following drug perturbation
Measurement: gene expression by RNA-seq

Increased expression (100):
- NDRG1 (N-myc downstream regulated 1)
- KRT8 (keratin 8)
- SLC2A1 (solute carrier family 2 member 1)
- EEF2 (eukaryotic translation elongation factor 2)
- KRT18 (keratin 18)
- VEGFA (vascular endothelial growth factor A)
- MYH9 (myosin heavy chain 9)
- PLEC (plectin)
- SRRM2 (serine/arginine repetitive matrix 2)
- PPP1R15A (protein phosphatase 1 regulatory subunit 15A)
- FTH1 (ferritin heavy chain 1)
- PGK1 (phosphoglycerate kinase 1)
- LOC112694756 (uncharaterized LOC112694756)
- CNOT12 (CCR4-NOT transcription complex subunit 12)
- TNIP1 (TNFAIP3 interacting protein 1)
- NUMA1 (nuclear mitotic apparatus protein 1)
- RPL3 (ribosomal protein L3)
- ARGLU1 (arginine and glutamate rich 1)
- HNRNPA2B1 (heterogeneous nuclear ribonucleoprotein A2/B1)
- RPL23 (ribosomal protein L23)
- PTPRF (protein tyrosine phosphatase receptor type F)
- HNRNPA1 (heterogeneous nuclear ribonucleoprotein A1)
- SUPT5H (SPT5 homolog, DSIF elongation factor subunit)
- HYOU1 (hypoxia up-regulated 1)
- MYO18A (myosin XVIIIA)
- EEF1G (eukaryotic translation elongation factor 1 gamma)
- ANXA11 (annexin A11)
- EPS8L1 (EPS8 signaling adaptor L1)
- NCOR2 (nuclear receptor corepressor 2)
- FAM13A (family with sequence similarity 13 member A)
- NIBAN2 (niban apoptosis regulator 2)
- PLAUR (plasminogen activator, urokinase receptor)
- GNPDA1 (glucosamine-6-phosphate deaminase 1)
- EIF4B (eukaryotic translation initiation factor 4B)
- DNM2 (dynamin 2)
- TNS1 (tensin 1)
- CALR (calreticulin)
- LMNA (lamin A/C)
- NFE2L1 (NFE2 like bZIP transcription factor 1)
- MED15 (mediator complex subunit 15)
- EIF3A (eukaryotic translation initiation factor 3 subunit A)
- RPL13A (ribosomal protein L13a)
- NONO (non-POU domain containing octamer binding)
- FLNA (filamin A)
- EIF4H (eukaryotic translation initiation factor 4H)
- SPINT2 (serine peptidase inhibitor, Kunitz type 2)
- ITGB4 (integrin subunit beta 4)
- MGAT5 (alpha-1,6-mannosylglycoprotein 6-beta-N-acetylglucosaminyltransferase)
- BCL9L (BCL9 like)
- TMSB10 (thymosin beta 10)
- ST14 (ST14 transmembrane serine protease matriptase)
- ACTN4 (actinin alpha 4)
- LAMB3 (laminin subunit beta 3)
- SPTBN1 (spectrin beta, non-erythrocytic 1)
- JUP (junction plakoglobin)
- MYL6 (myosin light chain 6)
- HSPA8 (heat shock protein family A (Hsp70) member 8)
- HNRNPH1 (heterogeneous nuclear ribonucleoprotein H1)
- MLPH (melanophilin)
- SET (SET nuclear proto-oncogene)
- HSP90AB1 (heat shock protein 90 alpha family class B member 1)
- RPL4 (ribosomal protein L4)
- EPHA2 (EPH receptor A2)
- YWHAG (tyrosine 3-monooxygenase/tryptophan 5-monooxygenase activation protein gamma)
- MAL2 (mal, T cell differentiation protein 2)
- ANKRD11 (ankyrin repeat domain 11)
- SEMA4B (semaphorin 4B)
- ITPR3 (inositol 1,4,5-trisphosphate receptor type 3)
- AHDC1 (AT-hook DNA binding motif containing 1)
- OGA (O-GlcNAcase)
- AGRN (agrin)
- MIDEAS (mitotic deacetylase associated SANT domain protein)
- CCNY (cyclin Y)
- LUC7L3 (LUC7 like 3 pre-mRNA splicing factor)
- LAMA5 (laminin subunit alpha 5)
- BCL3 (BCL3 transcription coactivator)
- VASP (vasodilator stimulated phosphoprotein)
- PTMA (prothymosin alpha)
- SUPT6H (SPT6 homolog, histone chaperone and transcription elongation factor)
- SF3B1 (splicing factor 3b subunit 1)
- TPM3 (tropomyosin 3)
- MKNK2 (MAPK interacting serine/threonine kinase 2)
- BHLHE40 (basic helix-loop-helix family member e40)
- EWSR1 (EWS RNA binding protein 1)
- SREK1 (splicing regulatory glutamic acid and lysine rich protein 1)
- TAF15 (TATA-box binding protein associated factor 15)
- HNRNPUL1 (heterogeneous nuclear ribonucleoprotein U like 1)
- C1D (C1D nuclear receptor corepressor)
- ARAP1 (ArfGAP with RhoGAP domain, ankyrin repeat and PH domain 1)
- NR4A1 (nuclear receptor subfamily 4 group A member 1)
- GRAMD1B (GRAM domain containing 1B)
- MINK1 (misshapen like kinase 1)
- KRT17 (keratin 17)
- APP (amyloid beta precursor protein)
- ARFGAP1 (ARF GTPase activating protein 1)
- EEIG1 (estrogen-induced osteoclastogenesis regulator 1)
- LENG8 (leukocyte receptor cluster member 8)
- DDIT4 (DNA damage inducible transcript 4)
- COPG1 (coat protein complex I subunit gamma 1)
- PTPRH (protein tyrosine phosphatase receptor type H)

Decreased expression (100):
GAPDH, HSPA5, EXT1, TJP1, TNFRSF21, TPT1, SAMD12, ZSWIM6, EPS8, PDIA3, KRT20, HSP90B1, SLC7A11, CD55, PABPC1, SLC12A2, FTL, ZBTB20, MBNL1, CCSER1, INTS6, GMDS, LYZ, PTPRK, RTN3,
DNAJC3, PRKN, MYO1E, CD2AP, TMEM123, RPS6, SEC31A, POF1B, LMO7, NF1, PATJ, TXNRD1, ANKHD1, PDE4D, NSMCE2, AGR2, IMMP2L, CANX, ADARB1, PDLIM5, TRPS1, FRY, JMJD1C, EXPH5, MBD5,
CTNNA1, RPS24, GOLGB1, EIF4G2, BPTF, MLLT3, LRBA, RPS2, RAB1A, RPS5, MAGT1, ERRFI1, EIF4G3, NIPBL, NAALADL2, ARHGAP32, IARS1, GCNT3, VCL, VMP1, CDK13, EPB41L5, TMEM65, ATXN1, ARIH1,
TCF12, MAML3, RAB10, UBC, TRAPPC9, DGKH, N4BP2L2, PDZD8, CCNI, EXOC4, ASH1L, TMTC2, LARP1B, NBEAL1, GNGT1, ERN1, STAU1, COG5, ARL6IP1, CLTC, PTK2, RPS23, LAMA4, ZNF207, ROCK2
